CRCGN014_HEPG2_24H:P08
Homo sapiens, Harmonizome dataset Carcinogenome Chemical Perturbation Carcinogenicity Signatures

nickel (ii) sulfate hexahydrate 19.8 um perturbation at 24 h in HEPG2 (Carcinogenome)

Set type: small molecule perturbation
Association: gene-small molecule perturbation associations by differential expression of gene following small molecule perturbation
Measurement: gene expression by L1000 assay

Increased expression (15):
PPARG FZD7 MYLK UBQLN2 EVL CHMP6 HOXA10 GSTZ1 CBR3 CCNF HOXA10-HOXA9 HLA-DRA PDLIM1 VGLL4 NUDT9

Decreased expression (18):
- GOLT1B (golgi transport 1B)
- LDHD (lactate dehydrogenase D)
- CDC20 (cell division cycle 20)
- PCNA (proliferating cell nuclear antigen)
- PEG10 (paternally expressed 10)
- CCNB2 (cyclin B2)
- SUPV3L1 (Suv3 like RNA helicase)
- HMGCS1 (3-hydroxy-3-methylglutaryl-CoA synthase 1)
- TM9SF3 (transmembrane 9 superfamily member 3)
- TLR4 (toll like receptor 4)
- STAT1 (signal transducer and activator of transcription 1)
- ITGAE (integrin subunit alpha E)
- RECQL (RecQ like helicase)
- PKIG (cAMP-dependent protein kinase inhibitor gamma)
- EIF5 (eukaryotic translation initiation factor 5)
- SNX11 (sorting nexin 11)
- CHEK1 (checkpoint kinase 1)
- MACF1 (microtubule actin crosslinking factor 1)
